# CPC008 PC3 6H-ncgc00167094-01-10.0

Organism: Homo sapiens
Source: Enrichr library LINCS L1000 Chem Pert
Set type: genes differentially expressed after treatment with a drug or compound
Resource: https://clue.io/

Up-regulated or higher (58):
VAV3, EEF1D, ABCA5, APEH, MMP1, CRTC3, AKR1B1, CNPY2, APOE, ADH5, ADAM11, OR2B2, APOC4, CRIM1, HOXA11, ADCY1, DLGAP4, UBE2C, CENPS, ATP1A1, PHKB, NFATC3, PMPCA, CCL17, CNDP2,
ATXN10, ENPP1, ABCA6, HNRNPH3, MCM3, ADCY2, NOS3, JPT2, PPP2R3C, CARMIL1, ST3GAL6, ARHGEF15, DNAJC22, BBS4, DNAI2, OXA1L, C5, ATF1, CORO1A, AHNAK, AURKA, GADD45A, ODAD2, CDC25B, CRY2,
CALY, HADH, CA14, EHMT1, CHMP1B, ZWINT, HSD17B11, CDC14B

Down-regulated or lower (12):
AHCYL2, CALU, CDC45, CYP2E1, DTNA, HAVCR1, HUS1, KRT31, NR2E3, NRAS, PPP1R7, TEAD3
